LJP005 SKBR3 24H-LDN-193189-10
Homo sapiens, Enrichr library LINCS L1000 Chem Pert

Set type: genes differentially expressed after treatment with a drug or compound
Resource: https://clue.io/

Up-regulated or higher (123):
- ACTA2 (actin alpha 2, smooth muscle)
- ADD3 (adducin 3)
- AK4 (adenylate kinase 4)
- AKAP12 (A-kinase anchoring protein 12)
- ALB (albumin)
- ALDH1A3 (aldehyde dehydrogenase 1 family member A3)
- ALDH5A1 (aldehyde dehydrogenase 5 family member A1)
- ANO1 (anoctamin 1)
- ANXA1 (annexin A1)
- ATG12 (autophagy related 12)
- ATXN1 (ataxin 1)
- AZU1 (azurocidin 1)
- BEX1 (brain expressed X-linked 1)
- BPGM (bisphosphoglycerate mutase)
- BRD2 (bromodomain containing 2)
- CAMK2N1 (calcium/calmodulin dependent protein kinase II inhibitor 1)
- CAPG (capping actin protein, gelsolin like)
- CCND2 (cyclin D2)
- CELF2 (CUGBP Elav-like family member 2)
- CEP350 (centrosomal protein 350)
- CHI3L1 (chitinase 3 like 1)
- CHI3L2 (chitinase 3 like 2)
- CKAP4 (cytoskeleton associated protein 4)
- CLDN8 (claudin 8)
- CLEC11A (C-type lectin domain containing 11A)
- CSTA (cystatin A)
- CTSB (cathepsin B)
- CTSG (cathepsin G)
- CXCL8 (C-X-C motif chemokine ligand 8)
- CYP1A1 (cytochrome P450 family 1 subfamily A member 1)
- DIRAS3 (DIRAS family GTPase 3)
- DLX2 (distal-less homeobox 2)
- DMD (dystrophin)
- DNAJB9 (DnaJ heat shock protein family (Hsp40) member B9)
- DUSP4 (dual specificity phosphatase 4)
- ELANE (elastase, neutrophil expressed)
- EMP3 (epithelial membrane protein 3 (MAM blood group))
- ENC1 (ectodermal-neural cortex 1)
- ENO2 (enolase 2)
- ERBB4 (erb-b2 receptor tyrosine kinase 4)
- ETV1 (ETS variant transcription factor 1)
- F2R (coagulation factor II thrombin receptor)
- FAM171A1 (family with sequence similarity 171 member A1)
- FAS (Fas cell surface death receptor)
- FERMT2 (FERM domain containing kindlin 2)
- FNDC3B (fibronectin type III domain containing 3B)
- GADD45B (growth arrest and DNA damage inducible beta)
- GATM (glycine amidinotransferase)
- GOLGA8A (golgin A8 family member A)
- GOLGA8H (golgin A8 family member H)
- HLA-E (major histocompatibility complex, class I, E)
- HMOX1 (heme oxygenase 1)
- HPD (4-hydroxyphenylpyruvate dioxygenase)
- HSD11B1 (hydroxysteroid 11-beta dehydrogenase 1)
- ID4 (inhibitor of DNA binding 4)
- IDS (iduronate 2-sulfatase)
- IFI27 (interferon alpha inducible protein 27)
- IFI44L (interferon induced protein 44 like)
- IFITM1 (interferon induced transmembrane protein 1)
- IGFBP3 (insulin like growth factor binding protein 3)
- IGFBP7 (insulin like growth factor binding protein 7)
- IL6ST (interleukin 6 cytokine family signal transducer)
- ISG15 (ISG15 ubiquitin like modifier)
- ITM2A (integral membrane protein 2A)
- ITM2C (integral membrane protein 2C)
- LAMP3 (lysosome associated membrane protein 3)
- LAMP5 (lysosome associated membrane protein 5)
- LCN2 (lipocalin 2)
- LTBP2 (latent transforming growth factor beta binding protein 2)
- LYN (LYN proto-oncogene, Src family tyrosine kinase)
- MAP4K4 (mitogen-activated protein kinase kinase kinase kinase 4)
- MICB (MHC class I polypeptide-related sequence B)
- MMP9 (matrix metallopeptidase 9)
- MPO (myeloperoxidase)
- MS4A3 (membrane spanning 4-domains A3)
- MSRA (methionine sulfoxide reductase A)
- MT1E (metallothionein 1E)
- MXI1 (MAX interactor 1, dimerization protein)
- MYLK (myosin light chain kinase)
- NFAT5 (nuclear factor of activated T cells 5)
- NIBAN1 (niban apoptosis regulator 1)
- NPRL2 (NPR2 like, GATOR1 complex subunit)
- NTRK2 (neurotrophic receptor tyrosine kinase 2)
- NUDT11 (nudix hydrolase 11)
- P2RX5 (purinergic receptor P2X 5)
- PEG3 (paternally expressed 3)
- PLAT (plasminogen activator, tissue type)
- PLOD2 (procollagen-lysine,2-oxoglutarate 5-dioxygenase 2)
- PRR7 (proline rich 7, synaptic)
- PRTN3 (proteinase 3)
- PTER (phosphotriesterase related)
- PTGER4 (prostaglandin E receptor 4)
- RAC2 (Rac family small GTPase 2)
- RBP4 (retinol binding protein 4)
- RETREG1 (reticulophagy regulator 1)
- RHOBTB3 (Rho related BTB domain containing 3)
- RHOV (ras homolog family member V)
- RNASE2 (ribonuclease A family member 2)
- RNF128 (ring finger protein 128)
- ROBO1 (roundabout guidance receptor 1)
- S100P (S100 calcium binding protein P)
- SATB1 (SATB homeobox 1)
- SATB2 (SATB homeobox 2)
- SEC24A (SEC24 homolog A, COPII component)
- SERPINA3 (serpin family A member 3)
- SERPINA5 (serpin family A member 5)
- SERPINB2 (serpin family B member 2)
- SLC1A3 (solute carrier family 1 member 3)
- SPRY2 (sprouty RTK signaling antagonist 2)
- STC1 (stanniocalcin 1)
- STC2 (stanniocalcin 2)
- STK39 (serine/threonine kinase 39)
- TF (transferrin)
- TFPI (tissue factor pathway inhibitor)
- TGFA (transforming growth factor alpha)
- TIMP1 (TIMP metallopeptidase inhibitor 1)
- TNFAIP3 (TNF alpha induced protein 3)
- TRH (thyrotropin releasing hormone)
- TRIM22 (tripartite motif containing 22)
- UBQLN2 (ubiquilin 2)
- UBXN7 (UBX domain protein 7)
- ZMAT3 (zinc finger matrin-type 3)
- ZNF91 (zinc finger protein 91)

Down-regulated or lower (96):
OXA1L, PLXNB2, ALCAM, CDK4, CD24, MAGEA3, CTSL, HMG20B, DNAJC12, FASN, TAGLN2, EEF1D, CLU, SPINT2, TNS3, GAS2L1, TOP2A, CDC20, ADIRF, CD81, P4HTM, TAX1BP3, PLXNC1, DAG1, RBM47,
BLMH, PACSIN2, DCXR, UQCR10, NEFL, KRT7, PYCR1, TTC39A, AKT1, NBN, CEP15, HSPA8, RIN2, CDC25B, APEX1, ALDOA, MTHFD2, PGRMC1, ASNS, ATP8A1, SYNGR2, ID1, MRPS16, PSPH, ANXA7,
TM9SF2, SCGB1D2, C1QA, ALDH1A1, KRT8, LGALS3BP, YWHAE, NPY1R, G3BP1, SREBF1, MAGEA6, TNFRSF21, NNMT, POLR2I, TIMM17B, CACNA1D, EZH2, ARPC1B, INHBB, PPA1, SMARCE1, BASP1, TPM1, PSMG1, PRKCD,
PSAP, DECR1, PBX1, PAFAH1B3, STUB1, CREG1, PRDX1, CHGB, TTLL12, CNDP2, JPT2, IGL, DHCR24, HLA-DPB1, ETS2, UBE2C, RNASE1, FGFR2, CD164, S100A4, JCHAIN
